CPC015 MCF7 24H-colforsin-10.0
Homo sapiens, Enrichr library LINCS L1000 Chem Pert

Set type: genes differentially expressed after treatment with a drug or compound
Resource: https://clue.io/

Up-regulated or higher (35):
CYP1A2 GHR SPICE1 IL16 AKT1 USP14 CDKN2D ATXN7L1 BLCAP TDRD3 NPRL3 PRY BHLHE40 KHDRBS3 ADRA1A CYP2E1 BET1 APOBEC3A APOBEC3B PRG4 GDI2 BPIFA1 PROS1 CASP6 APBB2
CCDC144A ACBD3 BAZ2A AMACR KAT7 PLS1 GAS2 ESR1 CARMIL1 ACTL7A

Down-regulated or lower (24):
- ADK (adenosine kinase)
- SPAG7 (sperm associated antigen 7)
- CFAP298 (cilia and flagella associated protein 298)
- COPS8 (COP9 signalosome subunit 8)
- CTNND1 (catenin delta 1)
- GATD3 (glutamine amidotransferase class 1 domain containing 3)
- DNAH6 (dynein axonemal heavy chain 6)
- GFPT1 (glutamine--fructose-6-phosphate transaminase 1)
- DLGAP2 (DLG associated protein 2)
- CTTN (cortactin)
- CACNB1 (calcium voltage-gated channel auxiliary subunit beta 1)
- EDF1 (endothelial differentiation related factor 1)
- DOCK9 (dedicator of cytokinesis 9)
- FNDC3A (fibronectin type III domain containing 3A)
- DIMT1 (DIM1 rRNA methyltransferase and ribosome maturation factor)
- BAIAP2 (BAR/IMD domain containing adaptor protein 2)
- ZNHIT2 (zinc finger HIT-type containing 2)
- CREBBP (CREB binding lysine acetyltransferase)
- COPS7B (COP9 signalosome subunit 7B)
- LSR (lipolysis stimulated lipoprotein receptor)
- P2RY13 (purinergic receptor P2Y13)
- RAC2 (Rac family small GTPase 2)
- EBP (EBP cholestenol delta-isomerase)
- MOG (myelin oligodendrocyte glycoprotein)
